TM4SF18
Homo sapiens, Harmonizome dataset CM4AI KOLF21J CRISPRi Gene Perturbation Atlas

transmembrane 4 L six family member 18 (NCBI Entrez Gene Database, 116441)

Set type: gene perturbation
Association: gene-gene perturbation associations by differential expression of gene A following perturbation of gene B
Measurement: gene expression by RNA-seq

Increased expression (261):
HORMAD2, ALPK2, SP7, ANKRD34A, SPRR1B, GCKR, TRPV3, CA9, ADAMTSL5, SFTPB, NOTUM, TDRD6, MFAP5, FAM86B2, CD300A, CASP5, GJA10, PROB1, LRRC55, TMPRSS6, CSTL1, KCNJ8, PAX5, CACNA1F, NPSR1,
FAM90A1, FSCN3, MS4A15, PRDM13, TSHZ1, RSPH1, SP6, CHRNB4, MYL2, HIC1, GPAT2, TLDC2, ERAP2, RNASE1, BFSP2, FAM216B, B3GNT3, C20orf202, CD164L2, GLRA3, RGPD3, KHDC3L, OXCT2, CD68, SPRR2F,
YY2, OXT, B3GNT9, EYA4, MASP2, ZNF705D, ULBP1, IDO2, LIX1, COL6A6, MYL10, TNFSF13B, DMP1, SOX21, OR2A1, DNAI2, ELAVL4, CXCL14, HAPLN2, KCNAB3, LRRN4CL, ASIC4, PABPC1L2B, BLNK, PGA5,
CLDN24, S100G, CCR9, NPFF, TLR7, OVOL3, FAM153A, SYCP1, GIP, RXFP1, SERPINA10, IGFL4, MC4R, PRICKLE4, NANOS2, TMEM176A, PAPOLB, TSGA13, CELA3B, MS4A4A, IMMT, DNAJC5G, CCDC144A, TAS2R5, OVGP1,
OR9H1, HNF4A, MYT1L, SIX1, RAB36, ABCC9, JOSD2, CSRP3, EPPIN, C18orf63, POU2AF1, ENTPD2, OSCAR, SHISA4, OR2F1, VWA7, ISL1, TEKT3, LOC124903233, COL17A1, ANKS4B, CD8B2, SLC52A1, MIEF2, TMEM225B,
EFCAB9, CBX8, DQX1, FATE1, C11orf96, CXCR6, GLYATL1B, TPSG1, SLC7A9, EZHIP, LRRK2, DCDC2B, KLK7, ANKRD42-DT, ZC3H11C, HLA-G, MEPE, GBX2, ETV3L, ACSS1, ZNF837, ZNF835, RAD9B, SLC36A3, LDLRAD1,
LOC124906010, ORM2, ASTL, CTXN2, ARL13A, SCNN1D, SIGLEC15, B4GALNT2, CYP4X1, LOC122526780, CTSO, ATP10B, MOS, ITGAM, GPX6, ALOX5AP, SHOX, TMIGD3, FZD1, ARL10, TAS2R46, IL12B, TCF21, DNAI7, VEGFD,
MGAM, CASR, ST6GALNAC1, ASAH2, CCN3, CHAT, SMIM38, TMEM86A, FGF10, FGF12, ADAMTSL2, CMTM1, IFITM10, CLEC2B, GP1BB, DBH, STMND1, ACOX2, BRDT, CD3G, RTL5, SLC13A2, APOB, OPRK1, GPRC5D,
P2RX7, MFSD6L, CDCP2, CD226, GBA3, CCDC163, IRX3, MAP7D3, UST, BTBD17, PILRA, ZDHHC11B, RASSF5, CHRNE, ZNF256, CUX2, MT1G, PANK1, GTF2H4, TNFAIP1, TUBA1A, ASPM, TMEM43, USP30, HSPE1,
ATL3, DUSP23, TMEM61, RPA2, PTPRZ1, AKAP6, SMKR1, RIN3, FBXW2, MYO5B, JPH2, SEPHS2, OTX2, MKRN2, PKM, PTBP2, ZNF418, PLXDC2, NIPBL, CACTIN, JRKL, CST3, TSPAN10, POLE3, JARID2,
FYRD1, RAB28, SERTAD2, CLSPN, CFL2, DDB1, RANBP10, DUT, TTLL6, MRPL44, PGPEP1

Decreased expression (151):
ZNF404, NXNL2, CACNA1I, PKP1, DLL1, CRTAC1, ANKRD61, SLC16A11, NMRAL1, SLC11A1, SPOCK2, RASAL1, HSD17B2, NOP2, PCDHGB7, TFR2, UAP1L1, PPP1R3D, SLCO1C1, FOXO4, PARP15, SNAI2, CFAP221, ELMOD1, BCAS1,
CLPSL1, PIK3C2G, KANK4, TCEANC2, ECT2L, SCARF2, PPIE, FAM186B, GPR82, PLAC8, GSDMD, KRT86, LMNTD2, SAMD10, CD37, SIM1, MXRA5, EFCAB12, LDHAL6A, DNAI1, TEX11, CD48, CNGB3, ZEB1, ITGAE,
FOXN2, EYA1, CCNY, DNAH7, NECTIN2, EFCAB6, DHX9, SLC2A14, IFFO2, MRPS12, SLC22A3, PARP8, UGT3A1, FIBCD1, C12orf42, ENKD1, PPP2CA, RAB11FIP4, RPL4, HIGD1A, RHEBL1, TEAD1, ABI1, TMEM63A, DUSP2,
POU2F3, FOXB1, NBPF15, RESF1, DNAJB2, KIAA1217, GPATCH4, ZNF805, CHAF1A, RAD54L2, SRP54, TMEM106C, NKRF, PCDHB2, LIN7B, SCTR, RBPJL, NTF4, NDUFA12, PON2, GAP43, QRICH2, USP46, PTPRR, TFCP2L1,
ZC3H11A, CYP2A13, CPEB3, SNAI1, ZNF416, DPYD, PIGO, ADGRB1, FAM76A, CASD1, PPIL6, BICDL2, FASTK, FHOD3, PPIA, SMCO4, SHISAL2B, ACOT6, UBXN11, ZNF177, HERC6, TARBP2, GPR176, FUBP1, ZNF202,
PORCN, GRTP1, SMC1A, ZNF395, FTH1, ASXL3, GOSR1, SFSWAP, CHST10, WWP2, TBL1XR1, LAT2, ELN, NME4, ATG12, TMEM222, PDCL3, POLR2J, PLPP1, KDELR2, SLC12A8, DEPDC5, ARHGEF5, CTNNB1, ZBTB25,
COPG1
